# BRD-K73994499

Organism: Homo sapiens
Source: Harmonizome dataset LINCS L1000 CMAP Chemical Perturbation Consensus Signatures
Set type: small molecule perturbation
Association: gene-small molecule associations by differential expression of gene following small molecule perturbation
Measurement: gene expression by L1000 assay

Increased expression (344):
NME1 FAM76A MRPL12 RAB31 SPHK1 HGS PKD1 IFNA14 OGDH TSPAN9 TECTA DUSP21 MAGEB2 KIRREL1 PLEKHA2 CTAGE11P CACNA2D1 PMM2 P4HA1 CAPZB GABRA6 FRMPD4 ZP2 FCMR MMP27
TP53AIP1 TAS2R3 NBEA IFNA4 MC2R LGALS13 TAS2R13 LINC00652 LINC00588 GAL GPS1 PRKG1 MMP20 CADM4 CBX8 GNG13 KRT31 SNRPN ARPC1B TXNL4B TRIM9 KCNJ10 AMELX EIF4EBP1 PRPSAP1
MATCAP2 PTK7 TFAP2B CROCCP3 GRM1 TRIM3 BAALC CSN3 ASPSCR1 ZFP30 CA1 CACNB2 AUP1 ARFGAP3 DSCR4 CRB1 FAM114A1 SDCBP NPBWR2 GRPR IRX4 TSPAN5 NMU SEC14L1P1 FERMT2
KCNH1 SIRT4 TAB1 COL19A1 EMILIN1 IL1A ZNF345 STC2 PYCR1 HSPBP1 LAMB4 ERN1 ZNF221 TAF7L DGKG MAPT PPP4C SMAD5-AS1 SPEG FAR2 NRXN2 DNMT3L OPRPN AVPR2 TRPM2
HRK SMARCB1 P4HB PPFIA4 COL8A2 RPE65 F2R TMEM51 CACNG2 BBS10 SPI1 GRIN2C NPTX1 ABHD17A MED15 KRT35 AHDC1 TRMU RPS6KA6 PAX4 CENPBD2P DPY19L1 ZNF205-AS1 HNRNPH1 PLA2G4C
ZFP37 CA5BP1 TUFM MT3 GLRA1 CTNNB1 KRTAP4-7 NRN1 RHBG ANGPT2 GPR19 PCDHGB6 ACTG2 BRINP1 SH3BGRL3 LGALS1 UBA2 GABRB2 TBC1D29P FBXO4 LINC01587 VDAC2 GSK3A ZNF343 PGK1
IFNA1 SRSF3 SPTB MTMR8 BCAP29 TUBB4A MAGOHB G0S2 ORAI2 EFNA2 MID2 TRIB3 GRM7 UBE2I BUB3 DGKZ NPLOC4 PCNP OAZ3 F2RL3 FXYD5 LATS1 USP27X CACNB4 KIF25
USP29 CHRNA4 ZFP2 NXPH3 TPTE ITPR1 HTR1A GRIA3 ACTL6A ANGPT4 FAM169A NKX3-2 COL9A2 U2AF2 PAGE1 SCN1A RBFOX2 TMEM208 PROX1 DLG2 MAB21L1 EIF3K NDUFA2 ZNF702P DIPK2B
KRT34 KRT33A H2AC13 GRM6 PKMYT1 SSX7 CABIN1 DOC2A DLK2 RAC3 ABCB8 PPT1 MSTN MAGIX GAGE1 PHKA1 EPCIP OR7E24 NRBP1 PAFAH2 CDON PDCD6 IFNA5 HOMER3 SLC25A22
H2BC17 GHRH C1orf21 POU1F1 CNTN5 FAABTP ATF6B NECAP2 SFI1 PSMB6 SNRPF KCNJ3 KCNMA1 MIS18A NXT2 WNT16 KCNA1 MAGEB1 ADAMTS6 CETN3 RNF7 KCNMB1 H4C1 MYOC RNH1
UNG XPNPEP3 HEMK2 HCN4 GLB1L CADM3 ENG NPY2R AFF3 PCLO TPD52L2 IFNA21 TCP10L SEC14L3 ZNF440 BCKDK EN2 OR2B2 ELOA2 SDHC FCN2 SEC14L2 HRH4 OPRM1 NAIP
VIP EGLN3 UCKL1 ZNF573 MINAR1 RUSF1 CCL16 KCNN1 SLC12A5 INSL6 SLC29A3 PRR13 CCL7 ASPHD1 CCDC177 TLX3 NIT1 H1-0 SLC8A1 PRCC COX8A IQSEC2 TRA2B ARHGDIA MCHR1
CHD2 ZNHIT1 PREX2 ENO1 PCDH11X POU2F3 HNRNPL TANC2 AAK1 RBM42 RANBP1 TEX13A AMELY COASY VPS37B ACKR5 FOXD1 GABRA1 OR2B6 ATG4B SORCS3 NIPSNAP3B R3HDM4 RHBDL1 RPS6KA4
GREM1 GHR LDLRAD4 CFAP68 KRTAP2-4 SHQ1 NDUFA5 ASCL3 IKZF2 GABRA2 MUC7 PPP1R14B ATP6V0C SSR2 HESX1 FGF14 CDC42 FKBP4 ANG

Decreased expression (264):
RNF8, LRP8, SLC9A6, FOXO1, PITRM1, NEO1, TNPO2, USP6NL, C6orf47, DOLK, GFRA3, PIK3R4, PDIA5, GPR107, ZNF106, AARS1, PDZD8, PPT2, ATXN7, RPS10, DAG1, RTF1, BCL2L2, IQCB1, AFG2B,
MAPK14, DSC2, ZFC3H1, TMEM164, TAP2, GAB2, MPPE1, LRPAP1, BRPF1, SSH1, CLIC5, RPL41, NCAPD3, ELF4, DYNC1LI2, SLC16A5, SRPK1, RPL7A, QRICH1, SNPH, C9orf78, MGAT3, ZBTB39, TTLL5, RPS23,
STRN, MSL3, PRKAR2A, NOX5, RPL21, AIFM1, RPS18, MDC1, TSPYL1, DHRS11, MYL7, DOCK2, ST6GAL1, ZNF592, ATF7IP2, MAN2B2, ECPAS, MTMR4, LARGE1, SIK2, RPL27A, KMT5B, HDC, MBOAT2, CENPO,
FBXO46, MBD1, ABCC4, PLAGL2, SORD, PSTPIP2, ASXL2, KIF13B, SRPRA, SLC7A8, TFF3, USP25, THADA, DYRK2, RPAP1, NDUFAF1, HEG1, CHD7, MTM1, MCTP2, NAAA, OSBP, AGTPBP1, EXOSC10, PRKX,
PURA, UNC119B, UNC45A, FBXL4, CPAP, BTG2-DT, MTHFSD, LARS2, SECISBP2, GIGYF2, RPL23A, HERC1, YOD1, DHX57, EIF4G3, ASXL1, ARID4A, FASLG, PHKB, TTC13, IQGAP1, NFRKB, PBRM1, RAB22A, GNAT1,
USP24, HLA-DQB2, MXD1, RBM19, TRAPPC10, CTRL, ACVR1B, ZC3H14, SLC35D1, USP19, NFKBIL1, NR2F2, ANKRD26, HERC2, FOXJ2, RPL31, ST7, PHF20L1, POLA1, FNBP4, R3HDM1, ZNF609, SECISBP2L, PRDM4, NLRX1,
PIGG, ARFGEF1, AVP, RFX5, WDR48, BORA, DUSP7, PRDX6, RPS24, WWC2, MED1, BEST1, TBC1D9B, ENTPD4, LETM1, ID4, BRD7P3, CLCN6, STXBP6, KLK12, TEX11, SETD1A, TFCP2, BRD3, CCP110,
ANKS1A, TCF15, GCNT1, RPL9, RRP1B, RBM34, BTN3A1, TAP1, EML1, C3orf36, AASS, RPS14, TCF3, CRY2, TUBGCP4, MON2, ERC1, SEMA3B, TDP1, NKTR, TECPR2, PIGZ, ATP2A2, CCNG1, TLE6,
AFG3L2, EFNA1, PHTF1, CDC42EP4, TP53BP1, DTX4, ASAP2, MTOR, NOTCH3, OSBPL9, NPHS1, PEBP1, SV2C, PBX2P1, PAIP2B, RPS6KA3, CCDC69, LRRK1, ARID3A, ALDH3B1, SMIM7, RBM6, GPATCH8, TTC17, CLDN10,
BCL2L14, YIF1B, SYNRG, TGM2, LGALS3BP, AGO2, COBLL1, TRIM26, MFHAS1, BICD2, PRELP, PAOX, ACAD8, SEPTIN8, SNTB2, CAMLG, IGFALS, AVEN, ADAM28, WDR59, SLAMF1, NADSYN1, SLC48A1, ZFYVE26, TULP4,
INS, KIF3A, TSPYL4, HECA, KCNC2, MIPEP, PDIA2, MYH10, CRYGD, TAPBPL, RAPGEFL1, KDM5A, ERCC5, MUC5B
